CRCGN014_HEPG2_3H:J09
Homo sapiens, Harmonizome dataset Carcinogenome Chemical Perturbation Carcinogenicity Signatures

sodium 4-((e)-{5-methoxy-4-[(e)-(4-methoxyphenyl)diazenyl]-2-methylphenyl}diazenyl)benzenesulfonate 20.33 um perturbation at 3 h in HEPG2 (Carcinogenome)

Set type: small molecule perturbation
Association: gene-small molecule perturbation associations by differential expression of gene following small molecule perturbation
Measurement: gene expression by L1000 assay

Increased expression (29):
- MYLK (myosin light chain kinase)
- AMDHD2 (amidohydrolase domain containing 2)
- GNAI1 (G protein subunit alpha i1)
- EPHB2 (EPH receptor B2)
- CASP2 (caspase 2)
- PEX11A (peroxisomal biogenesis factor 11 alpha)
- SYNE2 (spectrin repeat containing nuclear envelope protein 2)
- GSTZ1 (glutathione S-transferase zeta 1)
- XPNPEP1 (X-prolyl aminopeptidase 1)
- INPP4B (inositol polyphosphate-4-phosphatase type II B)
- UBQLN2 (ubiquilin 2)
- PLSCR3 (phospholipid scramblase 3)
- STIMATE (STIM activating enhancer)
- CCDC92 (coiled-coil domain containing 92)
- VGLL4 (vestigial like family member 4)
- ABCC5 (ATP binding cassette subfamily C member 5)
- CHN1 (chimerin 1)
- DIPK1A (divergent protein kinase domain 1A)
- PPARG (peroxisome proliferator activated receptor gamma)
- ARID4B (AT-rich interaction domain 4B)
- ZFP36 (ZFP36 zinc finger CCCH-type)
- CSK (C-terminal Src kinase)
- TIAM1 (TIAM Rac1 associated GEF 1)
- EPN2 (epsin 2)
- SORBS3 (sorbin and SH3 domain containing 3)
- CLPX (caseinolytic mitochondrial matrix peptidase chaperone subunit X)
- LSR (lipolysis stimulated lipoprotein receptor)
- CCDC86 (coiled-coil domain containing 86)
- RAP1GAP (RAP1 GTPase activating protein)

Decreased expression (20):
LDHD, HSD17B11, NT5DC2, KDM3A, OXA1L, ITFG1, IARS2, ZNF586, SLC7A5, ZMIZ1, SLC35F2, PTPRK, WASHC4, CCNB2, CD320, ST6GALNAC2, CCNB1, HMGCS1, SNX11, PDZD2
